# SA-247508

Organism: Homo sapiens
Source: Harmonizome dataset LINCS L1000 CMAP Chemical Perturbation Consensus Signatures
Set type: small molecule perturbation
Association: gene-small molecule associations by differential expression of gene following small molecule perturbation
Measurement: gene expression by L1000 assay

Decreased expression (1):
RPS4Y1
